Set: CPC013 MCF7 6H-BRD-A89333723-10.0
Species: Homo sapiens
Database: Enrichr library LINCS L1000 Chem Pert
Set type: genes differentially expressed after treatment with a drug or compound
Resource: https://clue.io/

Up-regulated or higher (23):
STUM, SOX11, DTNB, C1QA, REEP4, ULK2, HSP90B1, ITGBL1, DUSP7, CACNA1G, PIK3R3, ATP6V0C, CR2, NPEPL1, UGDH, COL14A1, AASS, CTNNAL1, PRX, CCNH, KCND3, IL6ST, LIMCH1

Down-regulated or lower (27):
ABCG1 ADAMTS9 ADRB2 ALX3 ARHGAP25 ATXN10 BBIP1 BCAR3 BCR BEX4 CAP2 CASP1 CLUL1 CSTF1 CYP2A6 CYP2A7 DDX19A DHRS2 DMAC2 DSCR4 EIF1 FAM163A HGH1 IL17RC NFE2L2
PRB1 TMEM109
